# CPC018 HEPG2 6H-triciribine-10.0

Organism: Homo sapiens
Source: Enrichr library LINCS L1000 Chem Pert
Set type: genes differentially expressed after treatment with a drug or compound
Resource: https://clue.io/

Up-regulated or higher (121):
- AAK1 (AP2 associated kinase 1)
- ACTL8 (actin like 8)
- ADAM11 (ADAM metallopeptidase domain 11)
- ADAMTS7 (ADAM metallopeptidase with thrombospondin type 1 motif 7)
- ADH5 (alcohol dehydrogenase 5 (class III), chi polypeptide)
- AHNAK (AHNAK nucleoprotein)
- AKAP13 (A-kinase anchoring protein 13)
- AP1M2 (adaptor related protein complex 1 subunit mu 2)
- ARHGAP35 (Rho GTPase activating protein 35)
- ARHGEF3 (Rho guanine nucleotide exchange factor 3)
- ARID4A (AT-rich interaction domain 4A)
- ASXL2 (ASXL transcriptional regulator 2)
- ATG9A (autophagy related 9A)
- ATP11A (ATPase phospholipid transporting 11A)
- AZGP1P1 (AZGP1 pseudogene 1)
- BAZ2A (bromodomain adjacent to zinc finger domain 2A)
- BBS4 (Bardet-Biedl syndrome 4)
- BCLAF1 (BCL2 associated transcription factor 1)
- BMP7 (bone morphogenetic protein 7)
- BOP1 (BOP1 ribosomal biogenesis factor)
- C5 (complement C5)
- CACNB1 (calcium voltage-gated channel auxiliary subunit beta 1)
- CACNG4 (calcium voltage-gated channel auxiliary subunit gamma 4)
- CACNG5 (calcium voltage-gated channel auxiliary subunit gamma 5)
- CALM1 (calmodulin 1)
- CALU (calumenin)
- CAPZA2 (capping actin protein of muscle Z-line subunit alpha 2)
- CARMIL1 (capping protein regulator and myosin 1 linker 1)
- CAT (catalase)
- CBX3 (chromobox 3)
- CCHCR1 (coiled-coil alpha-helical rod protein 1)
- CCL25 (C-C motif chemokine ligand 25)
- CCR9 (C-C motif chemokine receptor 9)
- CD244 (CD244 molecule)
- CD86 (CD86 molecule)
- CDC40 (cell division cycle 40)
- CDH15 (cadherin 15)
- CDHR1 (cadherin related family member 1)
- CENPN (centromere protein N)
- CEP72 (centrosomal protein 72)
- CHRNA9 (cholinergic receptor nicotinic alpha 9 subunit)
- CLN8 (CLN8 transmembrane ER and ERGIC protein)
- CNPPD1 (cyclin Pas1/PHO80 domain containing 1)
- CPSF6 (cleavage and polyadenylation specific factor 6)
- CREB3L1 (cAMP responsive element binding protein 3 like 1)
- CRHR1 (corticotropin releasing hormone receptor 1)
- CROCC (ciliary rootlet coiled-coil, rootletin)
- CST8 (cystatin 8)
- CYP46A1 (cytochrome P450 family 46 subfamily A member 1)
- DMD (dystrophin)
- DNAI2 (dynein axonemal intermediate chain 2)
- DNASE1L1 (deoxyribonuclease 1 like 1)
- DNTTIP2 (deoxynucleotidyltransferase terminal interacting protein 2)
- DPYSL3 (dihydropyrimidinase like 3)
- DR1 (down-regulator of transcription 1)
- DYNLT1 (dynein light chain Tctex-type 1)
- EBAG9 (estrogen receptor binding site associated antigen 9)
- EIF4B (eukaryotic translation initiation factor 4B)
- EML4 (EMAP like 4)
- EPB41L2 (erythrocyte membrane protein band 4.1 like 2)
- ERAP1 (endoplasmic reticulum aminopeptidase 1)
- ERLIN1 (ER lipid raft associated 1)
- ERVMER34-1 (endogenous retrovirus group MER34 member 1, envelope)
- FAM13A (family with sequence similarity 13 member A)
- FBXL6 (F-box and leucine rich repeat protein 6)
- FPGS (folylpolyglutamate synthase)
- GAS2 (growth arrest specific 2)
- GCAT (glycine C-acetyltransferase)
- GNAS (GNAS complex locus)
- GOLPH3L (golgi phosphoprotein 3 like)
- GPR22 (G protein-coupled receptor 22)
- GPX2 (glutathione peroxidase 2)
- HCRT (hypocretin neuropeptide precursor)
- HDAC6 (histone deacetylase 6)
- HEBP1 (heme binding protein 1)
- HEMK1 (HemK methyltransferase 1, mitochondrial release factors N(5)-glutamine)
- HERPUD1 (homocysteine inducible ER protein with ubiquitin like domain 1)
- HIGD2A (HIG1 hypoxia inducible domain family member 2A)
- HLF (HLF transcription factor, PAR bZIP family member)
- HLTF (helicase like transcription factor)
- HNF4G (hepatocyte nuclear factor 4 gamma)
- HNRNPH2 (heterogeneous nuclear ribonucleoprotein H2)
- HNRNPM (heterogeneous nuclear ribonucleoprotein M)
- HSD17B11 (hydroxysteroid 17-beta dehydrogenase 11)
- HTR5A (5-hydroxytryptamine receptor 5A)
- IFNA2 (interferon alpha 2)
- JPT2 (Jupiter microtubule associated homolog 2)
- KAT6A (lysine acetyltransferase 6A)
- KCTD5 (potassium channel tetramerization domain containing 5)
- KIF5C (kinesin family member 5C)
- LAP3 (leucine aminopeptidase 3)
- LST1 (leukocyte specific transcript 1)
- MIR9-1HG (MIR9-1 host gene)
- MNAT1 (MNAT1 component of CDK activating kinase)
- MROH9 (maestro heat like repeat family member 9)
- MVB12B (multivesicular body subunit 12B)
- NUDT21 (nudix hydrolase 21)
- NUSAP1 (nucleolar and spindle associated protein 1)
- PAN2 (poly(A) specific ribonuclease subunit PAN2)
- PAPPA2 (pappalysin 2)
- PC (pyruvate carboxylase)
- PPARG (peroxisome proliferator activated receptor gamma)
- PPID (peptidylprolyl isomerase D)
- PTK2B (protein tyrosine kinase 2 beta)
- RAC2 (Rac family small GTPase 2)
- RBMX (RNA binding motif protein X-linked)
- REEP5 (receptor accessory protein 5)
- SH3BP5 (SH3 domain binding protein 5)
- SLC5A6 (solute carrier family 5 member 6)
- SMNDC1 (survival motor neuron domain containing 1)
- SORBS3 (sorbin and SH3 domain containing 3)
- SPEN (spen family transcriptional repressor)
- SYNGR3 (synaptogyrin 3)
- SZRD1 (SUZ RNA binding domain containing 1)
- TBC1D9B (TBC1 domain family member 9B)
- TLCD3A (TLC domain containing 3A)
- TP53 (tumor protein p53)
- UTP14A (UTP14A small subunit processome component)
- XPNPEP1 (X-prolyl aminopeptidase 1)
- ZNF451 (zinc finger protein 451)
- ZNF839 (zinc finger protein 839)

Down-regulated or lower (63):
EPB41L1, MAPK13, KCNA2, FGA, IARS2, NRTN, BABAM2, C6orf62, LDLR, NPRL3, ADAM18, NR4A3, PHC1, ABR, LRCH1, DTX2, HAVCR1, IGFBP1, P2RY2, SOS2, ALDOA, ASS1, ITGA2, LDHC, PIP4K2A,
NRSN2, RRN3, APLNR, APOE, RAB27A, ATP5PF, PPP2R5D, AP3S2, RABEPK, ATP6V0C, AP1S1, CTNNA1, FRZB, AFF1, PDE4DIP, CD3E, COL2A1, LONP2, COPZ1, KIAA0319L, MAPKBP1, CYP2E1, NPBWR2, BMAL1, ECPAS,
PIN1P1, CLEC1B, FLAD1, NPM1, COL4A3, NIBAN1, MTHFD2, RPL39L, DKFZP434A062, LHFPL6, PPIA, PPFIBP2, JMJD7
